# Telomerase-Reverse Transcriptase Immortalised Bj GSE130100 1

Organism: Homo sapiens
Source: Enrichr library RNAseq Automatic GEO Signatures Human
Set type: genes differentially expressed between conditions of a GEO RNA-seq study

Up-regulated or higher (250):
ABCC3, AC105052.1, ACKR4, ADAM12, ADAMTS1, ADM, AHRR, ALPK2, ALX4, AMIGO2, ANK1, APLP2, ARMC9, ARRDC4, ATP10A, ATP10D, ATP8B1, ATP9A, ATXN1, BEST1, BGN, BRF2, C1orf198, C1R, C1S,
CALD1, CCDC102B, CCDC80, CCDC85A, CCN1, CCN2, CCN3, CDH2, CEMIP, CHRM2, CILK1, CITED2, COBLL1, COL11A1, COL1A1, COL1A2, COL3A1, COL4A1, COL4A2, COL5A1, COL5A2, COL8A1, CRIM1, CRISPLD2, CRYAB,
CUEDC1, CXCL12, CXXC5, CYBRD1, CYTH3, DAB2, DCLK2, DCN, DENND3, DIO2, DKK1, DKK3, DNAJB4, DNASE2, DSP, DSTN, DYRK1A, EFEMP2, ELF1, EMILIN2, ENAH, EPS8, FADS2, FAM43A, FAT1,
FBLN1, FBXO32, FERMT2, FEZ2, FGD4, FGF2, FHL1, FOSL2, FSTL1, FSTL3, FTH1, FTL, FZD4, GABARAPL1, GALNT5, GLS, GNAS, GPC1, GRAMD2B, GREM1, GREM2, GSN, GSTM3, HDAC5, HLA-E,
HSPA2, ID2, ID3, IDH2, IGF1R, IGFBP3, IGFBP4, IGFBP7, IRAG1, ITGA1, ITGA8, JAG1, JDP2, KANK1, KANK2, KAZN, KCNE4, KLF9, KRT18, KRT7, LAYN, LBH, LDLRAD2, LGALS3, LHFPL6,
LHX9, LIMA1, LIMCH1, LITAF, LMO7, LMOD1, LOX, LOXL2, LRRN3, LUM, MARCKS, MBNL2, MFGE8, MLLT3, MRAS, MRNIP, MT-ATP8, MT-CO1, MT-CO2, MT-CO3, MT-ND4, MT-ND5, MT-ND6, MTRNR2L1, MTRNR2L10,
MTRNR2L11, MXRA5, MYLK, MYO1D, MYOF, NDRG4, NEDD9, NEK7, NEXN, NFIX, NID2, NLRP1, NQO1, NR2F1, NTN4, NUAK1, NUMBL, NUPR1, NXPH3, OXTR, PAM, PAPSS2, PAWR, PBX1, PCDH10,
PCDH18, PCSK7, PDE1C, PDGFRB, PEAR1, PKD2, PLCB4, PLXND1, PPIC, PRSS12, PRSS23, PSG5, PTK7, PTN, RAB31, RASA4, RDH10, RFLNB, RHOBTB3, RIPOR2, RND3, RNF150, RP11-468E2.1, RPS6KA2, S100A4,
S1PR3, SDC2, SEMA3B, SEMA5A, SERPINE2, SEZ6L2, SHISA4, SHOX, SHROOM3, SIM1, SIRPA, SLC38A11, SLC38A2, SLC44A2, SLC7A11, SLC8A1, SLITRK1, SOCS2, SORT1, SPARC, SPOCK1, SQSTM1, STC2, STING1, STMN2,
SULF1, SYNPO2, TAGLN, TCEA3, TENM3, TFAP2A, TGFB2, THBS1, THBS2, THY1, TLCD2, TLE4, TMEM47, TNFRSF11B, TOX, TPM1, TRMT9B, TSHZ1, TXNRD1, VASN, VGLL3, VIT, WNT5A, ZBTB20, ZFAND5

Down-regulated or lower (250):
ABCE1 AC013461.1 ADGRL4 ADK AGPAT5 AMPD3 ANPEP ANXA2 ARHGAP22 ARHGAP24 ARHGAP29 ASB1 ATP13A3 ATP2B1 BCCIP BMAL2 BZW1 CAPN2 CASP3 CASP4 CCBE1 CCND2 CCT6A CD274 CDCP1
CEBPZ CEP170 CFAP298 CHST2 CLDN1 CLGN CNIH3 COL10A1 COXFA4L3 CPNE3 CTNNAL1 CXCL1 CXCL3 CXCL8 DCBLD1 DCBLD2 DDX21 DIRAS3 DKC1 DNAJB6 DOCK4 DPYSL3 DSEL DUSP4 DUSP6
E2F7 ELK3 EMC3-AS1 EMP1 ENC1 ENPP1 EREG ERRFI1 ESM1 ETV1 EXTL2 FABP5 FARSB FILIP1L FJX1 FKBP1A FMN1 FMNL2 FOXD1 FOXP1 FRMD3 FUT8 FZD1 FZD8 G0S2
GALNT6 GAP43 GEM GK GLIPR1 GPAT3 GRPEL1 HAS2 HIP1 HMGA1 HMGA2 HRAS HS3ST3A1 HSPA5 HSPD1 HSPE1 IER3 IGF2BP2 IGF2BP3 IL13RA2 IL1B ITGA2 ITGA6 ITPRIP IVL
JMJD1C KCTD12 KIAA1217 KIAA1549L LCE2A LPAR3 LPXN LRRC17 LRRC8C LTBP1 LYAR MALSU1 MAN2A1 MAP4K4 MAPK13 MARCHF3 MAST4 MCFD2 MCL1 MCTP1 MDFIC MEAK7 METTL9 MFSD1 MME
MMP1 MMP16 MMP3 MRPL17 MRPL52 MRTO4 MSX1 MT2A MTAP MYH15 NAV3 NCEH1 NME1 NOLC1 NOP56 NRIP3 NRP1 NT5E NTM NTNG1 NUMB ODC1 PA2G4 PAK1 PALM2AKAP2
PFDN2 PHLDA1 PITPNC1 PKIA PLAT PLAU PMAIP1 PODXL POLR3A POLR3G POP1 POU2F2 PREX1 PRSS3 PSMD2 PTP4A1 RALA RASGRF2 RBPJ RGS17 RGS20 RGS4 RNF182 ROBO4 RPAIN
RPF2 RPL22L1 RSL1D1 SACS SAT1 SCUBE3 SEMA3A SEMA3C SERPINB10 SERPINB2 SERPINB7 SERPINB8 SFRP1 SH3KBP1 SLC16A6 SLC20A1 SLC2A3 SLC4A4 SLC6A15 SMAGP SMAP2 SMTN SMURF2 SMYD3 SNTB2
SP140 SPRED1 SPRY4 SRPK1 SSR3 SSX2IP STC1 STEAP1 STEAP1B STEAP2 STK17A STK4 SYT7 TAGLN3 TARS1 TBL1X TBX2 TFAM TFPI2 TGM2 THBD THSD4 TIMP3 TJP2 TLE3
TMCC3 TMEM154 TMEM158 TMEM200A TNC TNFRSF10D TOMM34 TOP1 TOX2 TPBG TRNP1 TRPA1 TSPAN14 TSPAN5 TSR1 TXNIP UBA6 UBE2E3 USP12 VCAN VEPH1 WDR43 WLS ZEB1 ZNF3

Study: GSE130100
